Gene set: LY-2584702 (tosylate salt)_NCI-H2122
Species: Homo sapiens
Database: Harmonizome dataset Tahoe Therapeutics Tahoe 100M Perturbation Atlas
Description: LY-2584702 (tosylate salt) perturbation in NCI-H2122 cell line (Tahoe Therapeutics)
Set type: drug perturbation
Association: gene-drug perturbation associations by differential expression of gene following drug perturbation
Measurement: gene expression by RNA-seq

Increased expression (100):
- GAPDH (glyceraldehyde-3-phosphate dehydrogenase)
- SERPINE1 (serpin family E member 1)
- TNFAIP3 (TNF alpha induced protein 3)
- MT2A (metallothionein 2A)
- NDRG1 (N-myc downstream regulated 1)
- ICAM1 (intercellular adhesion molecule 1)
- PDE10A (phosphodiesterase 10A)
- KYNU (kynureninase)
- PABPC1 (poly(A) binding protein cytoplasmic 1)
- KRT17 (keratin 17)
- CLEC2D (C-type lectin domain family 2 member D)
- LAMB3 (laminin subunit beta 3)
- RPL37A (ribosomal protein L37a)
- RPL32 (ribosomal protein L32)
- RBM39 (RNA binding motif protein 39)
- TPT1 (tumor protein, translationally-controlled 1)
- DSCAM (DS cell adhesion molecule)
- JMJD1C (jumonji domain containing 1C)
- PTPRM (protein tyrosine phosphatase receptor type M)
- PDE4D (phosphodiesterase 4D)
- DUSP16 (dual specificity phosphatase 16)
- CRIM1 (cysteine rich transmembrane BMP regulator 1)
- LDHA (lactate dehydrogenase A)
- MYO1E (myosin IE)
- ELF3 (E74 like ETS transcription factor 3)
- RPS16 (ribosomal protein S16)
- MYOF (myoferlin)
- RPL23 (ribosomal protein L23)
- MAP3K2 (mitogen-activated protein kinase kinase kinase 2)
- HERC4 (HECT and RLD domain containing E3 ubiquitin protein ligase 4)
- RPL31 (ribosomal protein L31)
- HSP90AA1 (heat shock protein 90 alpha family class A member 1)
- TRA2A (transformer 2 alpha homolog)
- HSP90B1 (heat shock protein 90 beta family member 1)
- SSBP2 (single stranded DNA binding protein 2)
- ATP2B1 (ATPase plasma membrane Ca2+ transporting 1)
- RPL37 (ribosomal protein L37)
- GOLGA4 (golgin A4)
- RTN4 (reticulon 4)
- ADARB2 (adenosine deaminase RNA specific B2 (inactive))
- SPAG9 (sperm associated antigen 9)
- ERRFI1 (ERBB receptor feedback inhibitor 1)
- RACK1 (receptor for activated C kinase 1)
- RPL28 (ribosomal protein L28)
- P4HA1 (prolyl 4-hydroxylase subunit alpha 1)
- SLC2A3 (solute carrier family 2 member 3)
- PPP1R15A (protein phosphatase 1 regulatory subunit 15A)
- USP9X (ubiquitin specific peptidase 9 X-linked)
- TNFRSF10B (TNF receptor superfamily member 10b)
- DNAJA1 (DnaJ heat shock protein family (Hsp40) member A1)
- EEF2 (eukaryotic translation elongation factor 2)
- FNDC3A (fibronectin type III domain containing 3A)
- RPL18 (ribosomal protein L18)
- BRD2 (bromodomain containing 2)
- PLAUR (plasminogen activator, urokinase receptor)
- RPL7 (ribosomal protein L7)
- SLC7A2 (solute carrier family 7 member 2)
- SLC25A37 (solute carrier family 25 member 37)
- LIMCH1 (LIM and calponin homology domains 1)
- RPS12 (ribosomal protein S12)
- KDM2A (lysine demethylase 2A)
- IGFBP3 (insulin like growth factor binding protein 3)
- FXR1 (FMR1 autosomal homolog 1)
- FHIP1A (FHF complex subunit HOOK interacting protein 1A)
- CLINT1 (clathrin interactor 1)
- CMIP (c-Maf inducing protein)
- RPS23 (ribosomal protein S23)
- AKAP9 (A-kinase anchoring protein 9)
- RPL15 (ribosomal protein L15)
- TJP1 (tight junction protein 1)
- RPLP2 (ribosomal protein lateral stalk subunit P2)
- MYO10 (myosin X)
- ROBO2 (roundabout guidance receptor 2)
- MACF1 (microtubule actin crosslinking factor 1)
- RPL13A (ribosomal protein L13a)
- CXCL8 (C-X-C motif chemokine ligand 8)
- TBL1XR1 (TBL1X/Y related 1)
- LCORL (ligand dependent nuclear receptor corepressor like)
- HIF1A (hypoxia inducible factor 1 subunit alpha)
- TKT (transketolase)
- GPRC5A (G protein-coupled receptor class C group 5 member A)
- ENO2 (enolase 2)
- MAST4 (microtubule associated serine/threonine kinase family member 4)
- RPL36A (ribosomal protein L36a)
- CALM1 (calmodulin 1)
- KMT2C (lysine methyltransferase 2C)
- ANXA2 (annexin A2)
- FNDC3B (fibronectin type III domain containing 3B)
- AKR1C2 (aldo-keto reductase family 1 member C2)
- ALCAM (activated leukocyte cell adhesion molecule)
- USP34 (ubiquitin specific peptidase 34)
- RPS14 (ribosomal protein S14)
- RPS29 (ribosomal protein S29)
- CNOT2 (CCR4-NOT transcription complex subunit 2)
- RPS17 (ribosomal protein S17)
- SETD2 (SET domain containing 2, histone lysine methyltransferase)
- ENO1 (enolase 1)
- CEP350 (centrosomal protein 350)
- UBE2H (ubiquitin conjugating enzyme E2 H)
- SMURF1 (SMAD specific E3 ubiquitin protein ligase 1)

Decreased expression (100):
- PTMA (prothymosin alpha)
- PITPNC1 (phosphatidylinositol transfer protein cytoplasmic 1)
- HLA-B (major histocompatibility complex, class I, B)
- VIM (vimentin)
- MSI2 (musashi RNA binding protein 2)
- IMMP2L (inner mitochondrial membrane peptidase subunit 2)
- FN1 (fibronectin 1)
- MMP1 (matrix metallopeptidase 1)
- TRIO (trio Rho guanine nucleotide exchange factor)
- C6orf132 (chromosome 6 open reading frame 132)
- WASF2 (WASP family member 2)
- PGK1 (phosphoglycerate kinase 1)
- LMO7 (LIM domain 7)
- ATP2C2 (ATPase secretory pathway Ca2+ transporting 2)
- MED13L (mediator complex subunit 13L)
- PRELID2 (PRELI domain containing 2)
- B2M (beta-2-microglobulin)
- AKAP12 (A-kinase anchoring protein 12)
- IGF2 (insulin like growth factor 2)
- MAML2 (mastermind like transcriptional coactivator 2)
- GPHN (gephyrin)
- SERPINE2 (serpin family E member 2)
- SLC38A2 (solute carrier family 38 member 2)
- BPTF (bromodomain PHD finger transcription factor)
- EGFR (epidermal growth factor receptor)
- STAT1 (signal transducer and activator of transcription 1)
- RPL19 (ribosomal protein L19)
- BIRC6 (baculoviral IAP repeat containing 6)
- CSTB (cystatin B)
- LPP (LIM domain containing preferred translocation partner in lipoma)
- AGAP1 (ArfGAP with GTPase domain, ankyrin repeat and PH domain 1)
- SLC24A3 (solute carrier family 24 member 3)
- SEC31A (SEC31 homolog A, COPII component)
- FAT1 (FAT atypical cadherin 1)
- YWHAZ (tyrosine 3-monooxygenase/tryptophan 5-monooxygenase activation protein zeta)
- ZMYND8 (zinc finger MYND-type containing 8)
- ASPH (aspartate beta-hydroxylase)
- S100A9 (S100 calcium binding protein A9)
- SQSTM1 (sequestosome 1)
- CTNNA1 (catenin alpha 1)
- NUP98 (nucleoporin 98 and 96 precursor)
- DENND1A (DENN domain containing 1A)
- SBF2 (SET binding factor 2)
- LRRFIP1 (LRR binding FLII interacting protein 1)
- RPS8 (ribosomal protein S8)
- ANTXR2 (ANTXR cell adhesion molecule 2)
- WSB1 (WD repeat and SOCS box containing 1)
- SCD (stearoyl-CoA desaturase)
- CAPN2 (calpain 2)
- NCOR2 (nuclear receptor corepressor 2)
- NF1 (neurofibromin 1)
- CEMIP (cell migration inducing hyaluronidase 1)
- MBD5 (methyl-CpG binding domain protein 5)
- ATOSA (atos homolog A)
- SMYD3 (SET and MYND domain containing 3)
- SLC38A1 (solute carrier family 38 member 1)
- SAMD4A (sterile alpha motif domain containing 4A)
- FTH1 (ferritin heavy chain 1)
- PRRC2C (proline rich coiled-coil 2C)
- ANKRD12 (ankyrin repeat domain 12)
- RPL35A (ribosomal protein L35a)
- ANKRD10 (ankyrin repeat domain 10)
- PMEPA1 (prostate transmembrane protein, androgen induced 1)
- MMAB (metabolism of cobalamin associated B)
- RPS13 (ribosomal protein S13)
- RABGEF1 (RAB guanine nucleotide exchange factor 1)
- ABHD17C (abhydrolase domain containing 17C, depalmitoylase)
- RPS6KA3 (ribosomal protein S6 kinase A3)
- BMPR2 (bone morphogenetic protein receptor type 2)
- ZNF638 (zinc finger protein 638)
- FOXP1 (forkhead box P1)
- RPL38 (ribosomal protein L38)
- PTPN12 (protein tyrosine phosphatase non-receptor type 12)
- RBM25 (RNA binding motif protein 25)
- NIPBL (NIPBL cohesin loading factor)
- RPS11 (ribosomal protein S11)
- LAMC2 (laminin subunit gamma 2)
- DOCK5 (dedicator of cytokinesis 5)
- ERO1A (endoplasmic reticulum oxidoreductase 1 alpha)
- DLG1 (discs large MAGUK scaffold protein 1)
- NAV2 (neuron navigator 2)
- ASH1L (ASH1 like histone lysine methyltransferase)
- MAML3 (mastermind like transcriptional coactivator 3)
- RPS3 (ribosomal protein S3)
- PSD3 (pleckstrin and Sec7 domain containing 3)
- DNAJC5 (DnaJ heat shock protein family (Hsp40) member C5)
- ATXN1 (ataxin 1)
- SFTPA2 (surfactant protein A2)
- RAI14 (retinoic acid induced 14)
- HLA-A (major histocompatibility complex, class I, A)
- FAM13A (family with sequence similarity 13 member A)
- IFI6 (interferon alpha inducible protein 6)
- ZBTB20 (zinc finger and BTB domain containing 20)
- GRB10 (growth factor receptor bound protein 10)
- RREB1 (ras responsive element binding protein 1)
- HSPA5 (heat shock protein family A (Hsp70) member 5)
- PLCB1 (phospholipase C beta 1)
- CEACAM5 (CEA cell adhesion molecule 5)
- NEDD4L (NEDD4 like E3 ubiquitin protein ligase)
- SLMAP (sarcolemma associated protein)
